Organism: Homo sapiens
Source: Enrichr library LINCS L1000 Chem Pert
Set type: genes differentially expressed after treatment with a drug or compound
Resource: https://clue.io/

Up-regulated or higher (39):
- ADRB2 (adrenoceptor beta 2)
- BEX3 (brain expressed X-linked 3)
- CAMK2N1 (calcium/calmodulin dependent protein kinase II inhibitor 1)
- CAV1 (caveolin 1)
- CAV2 (caveolin 2)
- CEP57 (centrosomal protein 57)
- CTSH (cathepsin H)
- CXCL10 (C-X-C motif chemokine ligand 10)
- DEPP1 (DEPP autophagy regulator 1)
- DUSP10 (dual specificity phosphatase 10)
- EFEMP1 (EGF-like fibulin extracellular matrix protein 1)
- EREG (epiregulin)
- F3 (coagulation factor III, tissue factor)
- FAM13A (family with sequence similarity 13 member A)
- FOSB (FosB proto-oncogene, AP-1 transcription factor subunit)
- GJA1 (gap junction protein alpha 1)
- HSD17B11 (hydroxysteroid 17-beta dehydrogenase 11)
- IGFBP6 (insulin like growth factor binding protein 6)
- IGFBP7 (insulin like growth factor binding protein 7)
- ITM2A (integral membrane protein 2A)
- KRT18 (keratin 18)
- LDLR (low density lipoprotein receptor)
- LGALS8 (galectin 8)
- MAFF (MAF bZIP transcription factor F)
- MET (MET proto-oncogene, receptor tyrosine kinase)
- MYLK (myosin light chain kinase)
- NXN (nucleoredoxin)
- OLFML2A (olfactomedin like 2A)
- OXTR (oxytocin receptor)
- PLCB4 (phospholipase C beta 4)
- RBPMS (RNA binding protein, mRNA processing factor)
- RIN2 (Ras and Rab interactor 2)
- RRAS2 (RAS related 2)
- SMAD3 (SMAD family member 3)
- SYNE2 (spectrin repeat containing nuclear envelope protein 2)
- TFPI (tissue factor pathway inhibitor)
- TIPARP (TCDD inducible poly(ADP-ribose) polymerase)
- TNFSF10 (TNF superfamily member 10)
- TRIM22 (tripartite motif containing 22)

Down-regulated or lower (40):
- AEBP1 (AE binding protein 1)
- AMDHD2 (amidohydrolase domain containing 2)
- ASNS (asparagine synthetase (glutamine-hydrolyzing))
- AZGP1 (alpha-2-glycoprotein 1, zinc-binding)
- BGN (biglycan)
- CALM1 (calmodulin 1)
- CCL18 (C-C motif chemokine ligand 18)
- CKAP4 (cytoskeleton associated protein 4)
- CLC (Charcot-Leyden crystal galectin)
- COMP (cartilage oligomeric matrix protein)
- EIF5A (eukaryotic translation initiation factor 5A)
- ELN (elastin)
- FKBP14 (FKBP prolyl isomerase 14)
- FRZB (frizzled related protein)
- GARS1 (glycyl-tRNA synthetase 1)
- GGCT (gamma-glutamylcyclotransferase)
- GREM1 (gremlin 1, DAN family BMP antagonist)
- GRIA2 (glutamate ionotropic receptor AMPA type subunit 2)
- IGFBP5 (insulin like growth factor binding protein 5)
- IL17RB (interleukin 17 receptor B)
- IL1R2 (interleukin 1 receptor type 2)
- INHBA (inhibin subunit beta A)
- LTF (lactotransferrin)
- LYZ (lysozyme)
- NFATC3 (nuclear factor of activated T cells 3)
- NIP7 (nucleolar pre-rRNA processing protein NIP7)
- PCOLCE2 (procollagen C-endopeptidase enhancer 2)
- PDLIM5 (PDZ and LIM domain 5)
- PHGDH (phosphoglycerate dehydrogenase)
- POSTN (periostin)
- PRSS2 (serine protease 2)
- PSAT1 (phosphoserine aminotransferase 1)
- PTGS2 (prostaglandin-endoperoxide synthase 2)
- RCAN1 (regulator of calcineurin 1)
- RGS2 (regulator of G protein signaling 2)
- S100P (S100 calcium binding protein P)
- SERPINE2 (serpin family E member 2)
- TSPAN13 (tetraspanin 13)
- TUBB2B (tubulin beta 2B class IIb)
- WSB2 (WD repeat and SOCS box containing 2)

Gene list: LJP005 A549 24H-linsitinib-1.11
